Organism: Mus musculus
Source: Enrichr library RummaGEO DrugPerturbations 2025
Set type: genes differentially expressed after treatment with a drug or compound
Resource: https://rummageo.com/

Up-regulated or higher (446):
A4galt, Abat, Acod1, Acp5, Acsbg1, Actl6b, Adam30, Adap1, Ak7, Akap3, Akr1b1, Alb, Aldh1l1, Alox5ap, Aloxe3, Als2cl, Alx3, Angptl6, Ankrd55, Anxa13, Aoc3, Apba2, Hap1, Apob, Areg,
Arid5a, Arl5c, Armc2, Arnt2, Atf3, Atosa, Atp13a4, Avil, B2m, Bank1, Basp1, Bcl3, Bfsp1, Bicc1, Birc2, Bst1, Btg2, C1s1, Ca13, Ca6, Calr3, Capn11, Casp7, Ccdc28a, Ccl2,
Ccl20, Ccl5, Ccn1, Ccn3, Ccn5, Ccr7, Ccrl2, Cd274, Cd28, Cd40, Cd74, Cd82, Cdhr1, Cdhr4, Ceacam16, Cers4, Cfap161, Cfap251, Cfap58, Cfap70, Chchd10, Chdh, Chi3l1, Chit1, CIST1,
Ckmt2, Cldn15, Clip4, Clvs1, Cmtm5, Cnnm1, Cpe, Cpeb1, Cpeb2, Cpne9, Cracdl, Creb3l3, Crem, Crhbp, Csf1r, Csf2, Csf2rb, Csrnp1, Cst7, Ctsb, Ctsf, Ctsh, Ctsl, Cyp11a1, Cyp1a1,
Cyp4v3, Cysltr2, Ddb2, Ddit3, DEFB135, DEFB136, Depp1, Dio2, Dlgap1, Dll1, Dnai1, Dnase1l3, Dock10, Dpf3, Dpys, Dspp, Dtna, Dusp1, Dusp10, Dusp8, Ecel1, Ecm1, Edaradd, Eef1a2, Efcab3,
Lbp, Elf3, Endod1, Nbl1, Esr1, Ets2, Evpl, Extl1, Fam110b, Fam167b, Fam171b, Fam20c, Fas, Fbxo32, Fgd5, Fgf21, Fgf7, Fibcd1, Flrt3, Fos, Foxa3, Foxh1, Fut2, Fxyd2, Fyb1,
Gadd45a, Gch1, Rgs16, Gdf15, Gipc2, Gjc2, Glb1l3, Gml, Gmnn, Gpr68, Gpx2, Grm4, Gstt4, H1f8, H2ac19, H2ac25, Hao1, Havcr2, Hbegf, Hcls1, Heatr9, Hhla1, Hmcn2, Hmox1, Hs3st6,
Hsd11b1, Hsd17b2, Hus1b, Icam1, Ifnb1, Igfn1, Il12a, Il1r2, Il1rl1, Il1rn, Il23a, Il24, Il27ra, Il2rb, Il34, Il9, Irak2, Itgb7, Itih1, Itih3, Junb, Kbtbd11, Kcne4, Kctd19, Klf11,
Klhdc1, Klhl38, Klk7, Krt13, Krt16, Krt17, Lama1, Laptm4b, Layn, Lbh, Lcp2, Lgi4, Lhfpl2, Lif, Lipg, Lrch1, Lsmem1, Lta, Ly6d, Madcam1, Maff, Mamdc2, Marco, Matn2, Mdm2,
Med12l, Mef2b, Megf10, Mei1, Meiob, Mep1a, Mfsd6, Mmd2, Mmp10, Mmp13, Mmp9, Mocos, Morn5, Mpv17l, Mthfs, Mtus1, Muc17, Mx1, Mybpc1, Myl1, Myl10, Mymk, Myo5b, Myom1, Ncf4,
Ndrg2, Ndrg4, Nectin4, Nefm, Neurl3, Nfkbia, Nfkbie, Ngf, Nlrp3, Nod2, Myc, Nos2, Notch3, Npc1l1, Nppb, Nsg2, Nts, Nupr1, Odad4, Olfm4, Optn, Or52r1, P2rx1, P2rx7, P3h2,
Pak1ip1, Pax4, Pbx4, Pck1, Pcsk6, Pdgfb, Pdzk1ip1, Pgc, Pglyrp2, Phlda1, Pim1, Piwil4, Pkmyt1, Pla2g2e, Pla2g4a, Plat, Plb1, Plcb4, Plet1, Plin2, Plk2, Pou2f2, Ppp1r15a, Prdm11, Prdm14,
Prkar1b, Procr, Prr13, Prss56, Prxl2a, Ptgs1, Ptgs2, Pth2r, Rab15, Rab19, Rab44, Ramp3, Rapgef4, Rasgef1a, Rasgrf2, Relb, Ret, Rexo2, Ric3, Rnd1, Zfp36, Rnf182, Rnf19b, Rnf43, Robo3,
Ropn1l, Ror1, Rrad, Rsad2, S100a16, Sbsn, Scara5, Scg2, Scn4a, Sdk2, Sele, Selenop, Selp, Selplg, Sema4f, Sema6c, Sema7a, Serpine1, Serping1, Sez6l, Sgk1, Spp1, Sh2d6, Slamf8, Slc11a1,
Slc14a2, Slc1a2, Slc26a4, Slc28a1, Slc2a6, Slc34a1, Slc39a4, Slc45a3, Slc4a3, Slc6a2, Slc6a4, Slc9a2, Slpi, Smoc2, Snap47, Soat2, Sobp, Sod3, Sost, Spata22, Spats2l, Spdef, Spib, Spink2, Spint1,
Sqstm1, Srms, Sstr5, St14, Stap2, Steap4, Stmn2, Stmn4, Stox1, Stx11, Sult4a1, Susd1, Sv2a, Syngr1, Syt12, Syt14, Syt16, Tacr3, Tbx21, Tceal1, Tcf24, Tcim, Tcp11l2, Tdrd9, Tenm2,
Tex50, Tgm5, Tiam1, Tifa, Tlcd2, Tlr2, Tlr9, Tm4sf4, Tmem156, Tmem169, Tmem176b, Tmem229b, Tmem40, Tmprss2, Tnf, Tnfaip3, Tnfrsf9, Tppp3, Traf1, Trank1, Trarg1, Trib3, Trim29, Trim63, Trim69,
Trp53inp1, Ttc39c, Ttn, Ucma, Unc45b, Ush1g, Vav1, Vcam1, Vipr2, Vstm2l, Vwf, Wdr88, Wnt8b, Xrcc5, Ypel2, Ypel5, Zan, Zdhhc14, Zfand2a, Zfr2, Zscan10

Down-regulated or lower (537):
Abce1, Acap3, Acat1, Ackr3, Aco1, Acsl3, Acta2, Actr1a, Actr2, Adss2, Ahcy, Aifm1, Ak3, Ak4, Akt1, Alg5, Alg9, Amhr2, Ankrd13c, Ankrd27, Ankrd37, Ap1m1, Api5, Apod, Arfgap2,
Arhgap1, Arhgap19, Arhgdia, Arl5a, Armh3, Arpin, Arsi, Atp13a1, Atp5f1a, Bak1, Bcl9l, Bend3, Bmi1, Bnip3, Bora, Bzw1, C1qtnf6, Cad, Calhm2, Camkk2, Capn1, Caprin1, Capza1, Cav1, Cav2,
Cavin1, Cbln3, Ccna2, Ccnd2, Ccnd3, Ccnf, Ccni, Cd151, Cd248, Cdc23, Cdca7, Cdv3, Celf1, Chd1l, Chst12, Chtf8, Clspn, Cluh, Clybl, Cnn2, Cnot6, Cnot9, Coa5, Col16a1, Col9a1,
Cpped1, Cpsf2, Cr1l, Crtap, Cryz, Cs, Cse1l, Csk, Csnk1g2, Cspg4, Cstf2, Ctbp2, Ctdsp1, Ctnnal1, Cul1, Cyb5b, Cyfip1, Dazap1, Dazap2, Dcaf7, Dcakd, Dctd, Ddx23, Ddx3x, Ddx46,
Ddx51, Ddx54, Dele1, Dennd6a, Dgcr2, Dgcr8, Dhcr24, Dhcr7, Dhx15, Dhx16, Dhx9, Dis3, Dlst, Dock6, Dolpp1, Dpagt1, Dpp3, Dpp9, Dpy19l1, Dse, E2f2, E2f4, E2f7, Eftud2, Egln1,
Ehd2, Ei24, EIF2S3, Eif3b, Eif4ebp2, Eif4g1, Eif4g2, Elovl1, Elovl6, Erbb2, Etv5, Ewsr1, Exosc10, F2r, F2rl1, Fads1, Fads2, Fads3, Fam149a, Fam171a1, Fbxl14, Fbxw8, Fem1a, Fes, Flvcr1,
Fnbp4, Fntb, Fscn1, Ftsj3, Fubp1, Fus, Gamt, Gatc, Gbx2, Gfm1, Gja1, Gli1, Glipr2, Gmps, Gnai2, Gnai3, Gnb1, Gnb1l, Gorasp2, Gpam, Gpbar1, Gpc1, Gpd1l, Grk2, Grk6,
Gspt1, Gtf2i, Gtpbp1, Hcfc1, Heatr3, Hexim1, Hic1, Higd1b, Hira, Hirip3, Hmgb3, Hnrnpa0, Hnrnpa1, Hnrnpa2b1, Hnrnpab, Hnrnpd, Hnrnpdl, Hnrnpf, Hnrnpk, Hnrnpl, Hnrnpu, Hspd1, Ide, IFI27L2, Igf2bp1,
Il6ra, Impa2, Impdh1, Ints5, Ipo11, Ipo5, Ipo8, Irf9, Isg20l2, Itpripl1, Jmjd8, Jpt2, Kat2a, Kat5, Kcnab2, Kctd17, Kdm8, Keap1, Khdrbs1, KIAA0930, Kif23, Klhdc8a, Klhl23, Kmt5a, Kpnb1,
Kras, Krt8, L3mbtl2, Lancl2, Larp1, Lasp1, Lbr, Ldlr, Letm1, Lgals3bp, Lgals9, Lig1, Lmna, Lmnb1, Lmnb2, Lpcat3, Lrrc15, Lrrc41, Lrrc59, Map3k6, Mapk14, Mapre1, Mboat7, Mcm2, Mcm6,
Mcm7, Mcmbp, Med16, Med22, Meis2, Men1, Mettl13, Mettl9, Midn, Mlst8, Mgat2, Mogs, Msrb3, Mthfd1, Mthfd1l, Mtmr9, Mto1, Mtpn, Mtrex, Mxra7, Mybl2, Myl9, Myo19, Myo1c, Naa20,
Nab2, Nacc1, Nadk, Naf1, Nap1l4, Nat10, Ncapd2, Ncaph2, Ncln, Ncs1, Nde1, Nelfa, Nes, Nfatc2, Nrf1, Nfic, Nfix, Noc4l, Nol11, Nol9, Nolc1, Nphp3, Nrbp1, Nsf, Nsmaf,
Nt5c2, Nt5dc1, Nudcd1, Nudcd3, Nup133, Nup93, Obi1, Olfml3, Parp1, Parva, Paxip1, Pcbp1, Pcbp2, Pcolce, Pdha1, Pdia2, Pdk1, Pdss1, Pfas, Pfkl, Pgam1, Pgk1, Pgm1, Pigq, Pitpnb,
Pkn2, Pkp2, Plk1, Pmepa1, Pmm2, Pmpca, Pnpt1, Polr1b, Polr2b, Polr3g, Pon2, Pop1, Ppat, Pphln1, Ppif, Ppm1g, Ppp1r3e, Ppp2r1a, Ppp2r1b, Prep, Prkaca, Prkar2a, Prmt5, Prpf19, Prpf31,
Prps1, Prps2, Psat1, Psmd3, Psme3, Pspc1, Ptbp1, Ptch2, Ptdss1, Pten, Ptpa, Ptpn6, Ptpn9, Purb, Pwp2, Pmp22, Rab1b, Rabl6, Racgap1, Rad21, Rad23b, Raf1, Rap1gds1, Rasgrp2, Raver1,
Rbl1, Rbm10, Rbm14, Rbm19, Rcc1, Rcc2, Rcor2, Retsat, Rfc5, Rhbdf1, Rhobtb2, Rhoj, Rnf121, Rnf187, Rnpepl1, Rprd1b, Rps6ka1, Rps6ka4, Rrm1, Rrp12, Sack1d, Sapcd2, Sav1, Scap, Scarb1,
Sec61a1, Seh1l, Selenoi, Selenon, Selenot, Sephs1, Septin10, Septin11, Septin2, Septin4, Septin9, Serpinh1, Sf3a2, Sf3b3, Sfpq, Shmt2, Sigmar1, Sipa1, Ski, Skp2, Slc16a1, Slc16a3, Slc19a1, Slc25a12, Slc25a13,
Slc25a15, Slc25a22, Slc29a2, Slc35a4, Slc72a1, Slc7a5, Slc7a6, Smarca4, Smarcd1, Smg5, Smo, Smyd5, Snx25, Spink14, Spns2, Srebf2, Srpra, Srsf1, Ssr1, Ssrp1, St6galnac6, Stard4, Stard7, Stat6, Stk24,
Strn4, Stt3b, Suclg2, Supt16, Surf4, Syncrip, Syngr2, Szrd1, Taf5, Taf9b, Tango6, Tardbp, Tbl2, Tcf25, Tcf3, Tcof1, Tdg, Tesk1, Tfap4, Thap12, Tinagl1, Tirap, Tk1, Tm9sf1, Tmco4,
Tmem123, Tmem164, Tmem39b, Tmem43, Tmpo, Tnpo3, Tom1l2, Tomm70a, Top2b, Tor1aip1, Tpi1, Tpm3, Tpm4, Trim65, Tsr1, Ttc7, Ttl, Ttll12, Twf1, Uba2, Ube2v1, Ube2z, Ube3b, Ube3c, Ubiad1,
Ubqln4, Uck2, Uhrf1, Usp1, Usp10, Usp5, Usp7, Utp20, Utp6, Vars1, Vcp, Vps54, Wbp11, Wdr3, Wdr36, Wdr41, Wdr46, Wdr5, Wdr6, Wdr82, Wfdc12, Wsb2, Wwp1, Xkr5, Xpnpep1,
Xpo4, Xpo5, Xpot, Xrn2, Ywhab, Ywhaz, Zdhhc16, Zdhhc3, Zfp207, Zhx1, Zmpste24, Zscan21

Set: GSE190534,GSE190536 0 V 1 CYCLOPHOSPHAMIDE MOUSE
Study: GSE190534, GSE190536
